Set: MCF7 KI8751 10UM 24H
Species: Homo sapiens
Database: Enrichr library Sciplex Drug Perturbation Signatures 2025
Set type: genes differentially expressed after treatment with a drug or compound
Resource: https://jaspar.elixir.no/

Up-regulated or higher (500):
AAGAB, ABCA12, ABCC1, ABCC3, ABHD2, ABLIM1, ABTB2, ACBD6, ACSS3, ACTG1, ACTR10, ADGRG1, ADGRG6, ADGRV1, ADIPOR2, ADNP, AGAP1, AGFG1, AHNAK, AK7, AKAP13, ALCAM, AMBRA1, ANAPC7, ANK3,
ANKRD17, ANKRD28, ANO6, ANXA4, APBB2, APOLD1, APP, ARFGEF1, ARHGAP5, ARHGEF2, ARHGEF3, ARID2, ARID4B, ARIH1, ARPP19, ARSD, ASAP2, ATG7, ATMIN, ATP1A4, ATP5F1C, ATP6V0A2, ATP6V0B, ATRX, ATXN1,
ATXN3, AXIN1, BARD1, BAZ2B, BBX, BCAS1, BCL2L1, BICD1, BICRAL, BMERB1, BMP7, BMPR2, BST2, CALM2, CAMTA1, CAPN8, CBFB, CBR4, CCDC6, CCDC93, CCND1, CCNY, CCSER1, CD58, CD59,
CDK12, CDK13, CDPF1, CDR2, CDV3, CDYL, CDYL2, CEBPZOS, CENPF, CEP120, CERS6, CFLAR, CHD6, CHD7, CHDH, CHORDC1, CKAP5, CLDN4, CLSTN1, CLU, CMBL, CNKSR3, CNOT6, COA1, COL18A1,
COL4A5, COMMD1, CPEB4, CPT1A, CRCP, CREB3L2, CSDE1, CSE1L, CST3, CTBP2, CTSB, CUEDC1, CUL3, CYRIB, DCAF6, DDI2, DECR1, DEPTOR, DIP2B, DIP2C, DLGAP5, DMGDH, DMXL1, DMXL2, DNAJC22,
DNMBP, DOK7, DPH6, DSPP, DTD1, DTNA, DTWD2, DYNC1H1, ECE1, ECPAS, EEIG2, EHBP1, EIF4G1, ELOF1, EMC4, EMP2, ENOX2, EPC1, ERBB4, ERBIN, ERGIC3, ERMP1, EVL, EXOC4, EXTL3,
FAM13B, FHIT, FLNA, FMN1, FNDC3B, FOXK1, FOXO1, FOXP1, FRMD5, FRS2, FTH1, FUS, FUT8, G2E3, GAB2, GALNT10, GAREM1, GEN1, GLCCI1, GNAQ, GNAS, GOLGB1, GPHN, GPRC5A, GREB1,
GSTO2, GTF2IRD1, HECTD1, HIPK3, HIVEP1, HMGN1, HSP90B1, IARS1, IDE, IFI6, IGF1R, INPP4B, INSR, IQANK1, IQSEC1, IQSEC2, IRS1, ITCH, ITGA2, ITGB3BP, JMJD1C, KAZN, KCNK1, KDELR1, KDM2A,
KDM5B, KIAA0232, KIAA0319L, KIF14, KIF21A, KLHL22, KMT2C, KTN1, LAMA4, LAMA5, LAMC1, LAPTM4B, LARP1, LARP4, LARS2, LCOR, LCORL, LDLRAD4, LGALS3BP, LRP1B, LRRC41, LURAP1L, LY6E, LYPD6B, MADD,
MAGI3, MAML3, MAP2K5, MAP3K13, MAP3K7, MAP4K5, MAP7, MARCHF7, MARK3, MAST4, MBTD1, MBTPS1, MDM2, MED13L, MED27, MEF2A, MGLL, MGMT, MLEC, MON2, MRPL13, MRRF, MRTFA, MTDH, MTFMT,
MTMR3, MYEF2, MYO10, MYO1B, MYO9A, MYOF, N4BP1, NAA50, NALF1, NAV1, NAV2, NBPF14, NCOA2, NEBL, NEK6, NEK7, NEO1, NFATC3, NINL, NIPBL, NLN, NOD1, NOL10, NRAS, NRCAM,
NRDE2, NRF1, NT5C2, NT5C3A, NTN1, NUBP2, OLA1, PACS1, PAN3, PAPSS1, PAPSS2, PARD3, PARP4, PATJ, PBX1, PCSK6, PEAK1, PHACTR2, PHIP, PHLDA2, PICALM, PIF1, PIK3C2A, PIK3CA, PIK3R1,
PIP5K1A, PKN2, PKP4, PLCB1, PLCB4, PLEKHA5, PMEPA1, PMM2, POLG2, POLR2B, POTEF, PPM1D, PPP2R5E, PRAG1, PRICKLE2, PRKCA, PRKCD, PRKCSH, PRKCZ, PROC, PRPF40A, PRPF8, PRR11, PRR14L, PSD3,
PSIP1, PSMB5, PSMD6, PTK2, PTPN2, PTPN3, PTPRE, PTPRF, PUM1, PXDN, RAB31, RAB7A, RALA, RAP1A, RASSF8, RB1CC1, RBM47, RBM6, RBMX, RBPMS, RC3H1, RERE, RFX7, RGS6, RHBDD1,
RICTOR, RIMBP2, RIMS2, RNASE12, RNF115, ROBO1, ROCK1, ROCK2, RPL12, RPL13A, RPL18A, RPL28, RPL3, RPL36, RPL6, RPL7L1, RPS11, RPS16, RPS2, RPS23, RPS27L, RPS3, RRBP1, RSL24D1, RUNX1,
RYBP, S100A10, S100A11, SAMD4A, SCRN1, SDK1, SEC16A, SEMA3C, SEPTIN6, SERPINA2, SETD5, SETX, SFMBT2, SFSWAP, SGSM2, SH3D19, SH3RF1, SHISA9, SIDT1, SIN3A, SLC12A2, SLC2A1, SLC38A9, SLC39A11, SLC44A1,
SLC4A10, SLC7A2, SLMAP, SLX4IP, SMAD3, SMARCC1, SMG1, SMIM14, SNED1, SNX29, SOX4, SP100, SPATA18, SPIDR, SPIRE1, SPOPL, SPRED2, SPTBN1, SRBD1, SRGAP1, SRPK2, SRPRA, SS18L1, STAT3, STK38,
STMN3, STRBP, STYXL1, SUCO, SULF2, SURF4, SVIL, SYNJ2BP, SYT1, SYT12, SYTL2, TACC2, TANC2, TAPBP, TATDN1, TBC1D22A, TBL1X, TBX2, TEAD1, TENM3, TENT4A, TEX2, TGFB2, TGOLN2, THSD4,
TIAL1, TLK2, TM9SF3, TMEM51, TMOD3, TMSB4X, TNFAIP8, TNFRSF12A, TNFRSF21, TNIK, TRAF3, TRAPPC10, TRAPPC9, TRIM33, TRIM56, TSPAN15, TTC28, TTC3, TUBA1A, TUBD1, TXNDC12, UBE2H, UBE4A, UBP1, UBR2,
UBR5, UHRF2, USP14, USP32, USP34, UTRN, VPS13B, VPS45, WASHC4, WBP1L, WDFY3, WDPCP, WDR20, XRCC5, ZBTB20, ZBTB4, ZFAND6, ZFP90, ZMYND8, ZNF138, ZNF280D, ZNF398, ZNF516, ZNFX1, ZZEF1

Down-regulated or lower (500):
AARS1 ABCC5 ABHD17C ACLY ACTN1 ACTN4 ADAMTS19 ADARB1 ADCY1 AFF1 AGO3 AGR3 AHCYL1 AHCYL2 AKAP10 AMZ1 ANAPC5 AP1G1 AP2M1 APPBP2 AREG ARHGEF12 ARID4A ARPC2 ATAD2
ATF7IP ATL2 ATM ATP13A1 ATP1B3 ATP2A3 ATP6AP1 ATP6V1A ATRNL1 ATXN7 ATXN7L1 AUTS2 BAZ2A BCAS2 BCAS4 BLM BLTP2 BRD4 BRIP1 BSG BTBD9 BTRC CACNG4 CADM1 CALM1
CANX CARHSP1 CBFA2T3 CCDC150 CCDC170 CCDC47 CCT7 CDC42SE2 CDIPT CDKAL1 CENPN CEP350 CFAP44 CFDP1 CHCHD3 CHD1 CHD9 CHLSN CHSY1 CLCN3 CLDN7 CLEC2D CLIC4 COG4 COPB1
COPE COPG2 COPS9 CORO1B COX6C COX8A CPA6 CPSF1 CPSF7 CRTAP CRYBG1 CSAD CSTPP1 CTNNA1 CTNNA3 CTR9 CTSD CUX1 CYBA CYP1B1 DCAF7 DCP2 DCPH1 DDX11 DDX5
DEGS2 DEK DERL1 DGKH DHCR24 DHCR7 DHRS7B DHX15 DIAPH2 DLG1 DLG5 DNAJA1 DNAJC1 DNMT1 DOP1B DPM1 DSCAM DTNB DYM EAPP EEF1B2 EEF2 EIF3A EIF3B EIF3I
EIF4A1 EIF4G3 ELAPOR1 ELP2 EP400 EPS15L1 ERBB3 ERC1 ESR1 ETF1 EXOC7 FAF1 FAM120A FAM193A FAM222B FANCA FANCC FANCI FANCM FASN FBP1 FDPS FERMT2 FOXA1 FOXK2
FRYL FZR1 GALNT6 GAN GAPDH GEMIN5 GFRA1 GIGYF2 GLE1 GNA13 GNAI3 GNB2 GPAA1 GPATCH8 GPBP1 GPC6 GPR137C GRHL2 GSR GTF3C4 H3-3B HACL2 HECW2 HELLS HELZ2
HERC1 HERC2 HIF1A HIPK1 HIPK2 HIVEP3 HMGCR HNRNPM HNRNPR HOOK3 HP1BP3 HS3ST3A1 HS6ST3 HSP90AA1 HSPA8 HSPB1 HSPH1 HUWE1 ICA1 IDH2 IDI1 ILF3 IMMP2L IPO9 JUP
KIF11 KIF27 KLHDC10 KMT2A KPNA4 KRT19 KRT8 L2HGDH LAMP2 LARGE1 LATS1 LDHA LDLR LGALS12 LGR4 LIN54 LLGL2 LMBR1 LMNA LMNB1 LPIN1 LRIF1 LRIG1 LRIG2 LRPPRC
LRR1 LRRC58 LRRFIP2 LSM12 LSR MACF1 MACROD2 MALRD1 MAP2K1 MAP3K4 MAP4K3 MASTL MAU2 MBOAT7 MCM4 MCM6 MCM7 MED29 METTL2A MFSD8 MKI67 MLXIP MOB1A MON1B MORC2
MOSMO MRPL4 MRPL42 MRPS25 MSI2 MTHFD1L MUC1 MVD MYBL1 MYO1E NAA16 NAALADL2 NAP1L1 NBAS NCAM2 NCAPD2 NCAPG2 NCOA6 NECAB1 NEDD4 NF1 NFAT5 NFATC2IP NFX1 NHERF1
NHP2 NMT1 NOP58 NOS1AP NR4A1 NRDC NRG3 NSMCE2 NUMA1 NUP153 ODR4 OSBPL8 OXSR1 P4HB PAFAH1B1 PAFAH1B2 PAK4 PALLD PARN PBRM1 PBX3 PDXDC1 PDZRN3 PHF3 PKM
PLEC PLEKHA7 PLOD3 PNISR POLE POLE2 POLR2A PPP1CA PPP4R3A PRC1 PRDX1 PREX1 PRIM2 PRKAR2A PRKCI PRKD2 PRKDC PRPF6 PRRC2B PSMA5 PSMC5 PSPC1 PTPRA PTPRG PTPRJ
PTPRK QKI QPCTL R3HDM1 RAB11FIP3 RAB21 RACK1 RAD23A RAD51B RANBP10 RANBP17 RAPH1 RBBP7 RBFOX2 RC3H2 RDX RFWD3 RGS3 RHOBTB3 RHPN2 RIGI RMND1 RNASE3 RNGTT RPAP2
RPL15 RPL18 RPL23A RPL30 RPL31 RPL34 RPL37 RPL37A RPL38 RPLP1 RPS21 RPS6 RPS6KA5 RRM2 RRP7A RTF2 RUNDC1 RUVBL1 SAMD9 SCAF11 SCAF8 SCAP SCARB2 SCD SCUBE2
SERBP1 SFPQ SKIC8 SLC1A5 SLC25A1 SLC25A25 SLC25A3 SLC35F5 SLC38A1 SLC39A6 SLC6A4 SLF2 SLTM SNRNP200 SOAT1 SPATA2L SPATS2 SPATS2L SPPL2A SPTSSB SQLE SQSTM1 SSBP2 SSBP3 SSH2
SSR1 STAG2 STARD10 STARD13 STC1 STK24 STK4 STX16 SUPT20H SYNE2 TAF2 TALDO1 TAOK3 TCTN3 TET2 TET3 TEX14 THOC7 THRB TIMM50 TJP1 TK1 TLK1 TM2D1 TM7SF3
TMCC1 TMED10 TMEM132A TMEM223 TMEM64 TMPO TMTC2 TNKS2 TPD52L1 TPD52L2 TPM3 TPM4 TPT1 TPX2 TRAFD1 TRIM28 TRIM37 TRPM7 TRRAP TSC22D2 TSTD1 TTC17 TTC9C TUBA1B TUBB4B
TUFM UBB UBC UBE2D3 UBTF UGDH ULK1 UNK UPF2 UQCRC2 USP15 USP3 USP47 USP8 VDAC2 VEZF1 VMP1 VTI1A WAC WAPL WASHC5 WBP4 WDR33 WEE1 WHAMM
WWOX WWP1 XBP1 XPO1 XPO4 XRCC2 XRCC6 YAP1 YME1L1 YWHAZ ZBTB2 ZC3H13 ZC3H18 ZDHHC12 ZFHX3 ZHX2 ZHX3 ZNF106 ZNF217 ZNF251 ZNF652 ZNRF1 ZSWIM6 ZXDC ZZZ3
